# Prednicarbate

Organism: Homo sapiens
Source: Enrichr library LINCS L1000 Chem Pert Consensus Sigs
Set type: genes differentially expressed after treatment with a drug or compound
Resource: https://maayanlab.cloud/sigcom-lincs/#/Download

Up-regulated or higher (249):
EPN2, CRYM, ALDH3A2, DEFA4, KRT6A, S100A9, KLK5, MAOA, SETBP1, MRPS2, ELANE, KRT16, S100A6, RAB25, ITGAE, CA12, BEX1, PSMF1, PPP1R3C, EXPH5, KLK3, ZNF185, PKP4, CAV2, KLK11,
OLFM4, CXCL9, POU2AF1, SEC23B, JCHAIN, COL4A5, MME, C3, AKR1B1, HEBP2, MPO, RNH1, KLF1, RRM1, CDK19, RGS2, CALD1, IVL, PALMD, TGM2, GZMA, MED24, ACTN1, ALOX5AP, EIF1AY,
S100A8, SORBS2, LYZ, TNFRSF21, NME4, TP63, ASRGL1, KLK2, KRT23, PRTN3, EIF2AK1, SERPINA1, CLCA4, AMD1, CKAP4, GSTP1, PRG2, KRT7, KAT2B, AZU1, PLAAT4, MDFIC, UBE2G1, SERPINB9, SLC31A2,
CWH43, CDCA4, AHSP, SLC47A1, CKS2, CST6, POLE2, MPZL2, DSC3, SERPINA3, SLC4A4, ELK3, TBC1D9, LGALS1, CEBPD, YTHDF2, KRT5, CAPG, GASK1B, REXO2, SCGB1A1, IPO13, NEK2, SIRPA, DRAM1,
TEX10, CNOT4, JMJD6, RARRES1, FCN1, TARP, SIK1, TCL1B, UBAC1, ARL5A, PDZK1IP1, FOXK2, KAZN, GZMH, KRT14, ACSL1, RAB38, B4GALT5, GCLM, GABRP, ITGA4, CRYBG1, GJA1, FRMD4B, ADM,
CCDC86, TFPI2, TMCC1, RGCC, KANK1, DPYD, ALAS2, CCR2, PLBD1, NT5E, WNT5A, CENPU, FAM120A, PPOX, NEDD4L, SLC4A1, ENPP2, NKG7, FSD1, RHOB, KDM5D, UBE2E3, USP10, S100A12, FAM3C,
TIPARP, SQOR, SDC1, CCL5, CRIM1, CEACAM1, CD38, GNPTAB, CRYAB, PWP1, NETO2, LAMP3, SLC39A2, LCN2, RHOA, RASGRP1, CA2, GADD45B, CLC, HDGF, HLA-DRB1, CD8A, TACSTD2, CSTA, CHI3L1,
SINHCAF, CDS1, MICALL1, PHKA1, ZNF586, PBX3, ENG, RHCG, CPM, MBNL1, MMP9, PGC, SRGN, CAMP, EMP3, PAK1, GZMB, HOMER2, KLF6, NFATC3, BLNK, S100A7, KRT6B, WDR7, HBD,
CTSG, PDE4B, KRT15, RNASE3, CLCA2, CHST2, CD177, CAV1, SERPINB2, RNASE2, GALNT14, TNFAIP3, PRAME, PLIN2, GNLY, STEAP1, EPHB4, CYP1B1, NDUFA5, ZFP36L2, CDK14, SFRP1, SLPI, DKK1, CD74,
LGALS2, DEFB1, PRF1, ZFP36, STOM, LTF, UBE3B, CEACAM8, LEPR, NFKBIA, DSG3, FCER1G, BBOX1, FPGS, IRF6, PKP1, POLR2L, SOSTDC1, TXN, CD8B, NXN, NAMPT, ANPEP, OGFOD3

Down-regulated or lower (246):
ABCC4, ACAT2, ACD, ACKR3, ADRA2A, AGPAT2, AHSG, ALB, ALDOC, AMIGO2, ANXA6, AOC1, AP1S2, APOA1, APOA2, APOBEC3B, ASCL1, ASNS, ASPN, ASS1, ATF3, ATF4, ATP9A, BCAM, BCAT1,
BEX3, BIK, BMP7, BST2, BTBD3, C1QTNF3, C4BPB, C9, CADM1, CASP2, CBS, CCN3, CD99, CDH17, CDK5RAP3, CEACAM5, CHAC1, CHEK1, CHN1, CLDN1, CLEC2B, CLGN, CLU, COL10A1, COL11A1,
COL14A1, COL16A1, COL2A1, COL5A1, COL5A2, COL6A1, COL6A2, COL9A3, COMP, CPE, CREB3L1, CRP, CSRP1, CST3, CTH, CTSK, CXCL3, DACT1, DDIT3, DHRS2, DLK1, EBP, EEF1A2, EGR2, EIF2S2,
EIF2S3, EIF5, EIF5A, ENPP1, EPCAM, EPS8, EPYC, F9, FABP1, FBXO11, FDFT1, FUT8, FXYD6, GATA6, GCH1, GDF15, GGH, GLT8D2, GMDS, GPC3, GPR137B, GPRC5B, GRK2, GRK5, GRP,
GSTZ1, HAMP, HEPH, HERC5, HES1, HHEX, HILPDA, HMG20B, HOXD1, HPGD, HSPA6, HSPA8, IFI27, IFI44L, IFI6, IFIT1, IGFBP2, IGFBP3, IGFBP5, IL11, INHBB, INHBE, INSIG1, IRF7, ISG15,
ITM2A, JAM3, KDELR3, L1CAM, LAGE3, LAMB3, LGALS3BP, LIF, LRRC17, LY6E, MAGED2, MATN2, MBP, MCUR1, MEOX1, MFAP4, MMP10, MNAT1, MTHFD2, NCALD, NID2, NMNAT2, NPTXR, NR2F1, NSA2,
NTRK2, OAS1, OLFM1, PAN2, PCCA, PCDH17, PCK2, PCSK6, PDGFRA, PDGFRL, PFKP, PHGDH, PHKG2, PHLDA2, PIGP, PIN1, PIPOX, PJA2, PLEKHB1, PLS3, PLXDC1, PMP22, PSAT1, PSMD4, PTGS2,
PTN, PTPRN2, QPRT, RABAC1, RAMP1, RET, RHOBTB3, RSAD2, RTN2, RUBCNL, RYR1, S100B, SAMD4A, SCD, SCG5, SEMA3A, SFXN3, SH3BGR, SHMT2, SIX1, SLC12A2, SLC1A4, SLC27A2, SLC67A1, SLCO4A1,
SMAD3, SNX7, SORL1, SPARC, SPATA20, SPATS2L, SPRY2, SSR3, SST, STC2, STXBP1, TAGLN, TBC1D4, TCIM, TDO2, TENT5A, TFF3, TFPI, TGFBI, THBS2, THBS4, TIMM17B, TIMP3, TMEM126B, TMEM135,
TMEM259, TMPRSS4, TNC, TNNC1, TNNT1, TOX, TPSAB1, TRAF5, TRIM36, TSPAN3, TSPAN8, TUBB2B, UBA1, UCP2, UGT2B28, USP11, UST, VCAM1, WT1, ZFPM2, ZNF589
